# BA-29-OX17_0.1uM

Organism: Homo sapiens
Source: Harmonizome dataset NIBR DRUG-seq U2OS MoA Box Gene Expression Profiles
Set type: drug perturbation
Association: gene-drug perturbation associations by differential expression of gene following drug perturbation
Measurement: gene expression by RNA-seq

Dose=0.1uM, 2-(Ethylamino)-1-[4-[5-methoxy-2-methyl-4-[[4-(2-propan-2-ylsulfonylanilino)pyrazolo[1,5-a][1,3,5]triazin-2-yl]amino]phenyl]piperidin-1-yl]ethanone, ALK Inhibitors targeting ALK (Novartis, 68256560)

Increased expression (45):
TIMM8B, EEF1D, COX8A, RPL18A, BLVRB, RPL18, COX6B1, RPS9, MZT2B, EDF1, RPS19, LSM7, PHPT1, RPS5, LGALS1, ECI1, RPL15, ATOX1, SERF2, RPL28, RPL37A, HSPB1, SNRPB, RPS15, SSNA1,
RPS18, CCNI, EIF5AL1, S100A2, RPL29, GUK1, MTLN, C19orf33, RPLP1, IFITM3, SPATA33, BLOC1S1, MRPL13, TUBG1, MZT2A, ETHE1, KRT18, METTL26, NDUFA11, TIMM50

Decreased expression (9):
- PDIA6 (protein disulfide isomerase family A member 6)
- HLA-B (major histocompatibility complex, class I, B)
- XPO1 (exportin 1)
- CEBPB (CCAAT enhancer binding protein beta)
- HLA-C (major histocompatibility complex, class I, C)
- SKIL (SKI like proto-oncogene)
- AHNAK (AHNAK nucleoprotein)
- GPRASP2 (G protein-coupled receptor associated sorting protein 2)
- NUDCD1 (NudC domain containing 1)

Link: https://pubchem.ncbi.nlm.nih.gov/compound/68256560
